Organism: Homo sapiens
Source: Harmonizome dataset Tahoe Therapeutics Tahoe 100M Perturbation Atlas
Set type: drug perturbation
Association: gene-drug perturbation associations by differential expression of gene following drug perturbation
Measurement: gene expression by RNA-seq

Increased expression (100):
- FN1 (fibronectin 1)
- CD109 (CD109 molecule)
- VIM (vimentin)
- FTH1 (ferritin heavy chain 1)
- HSP90AB1 (heat shock protein 90 alpha family class B member 1)
- NDRG1 (N-myc downstream regulated 1)
- MYH9 (myosin heavy chain 9)
- GOLGA4 (golgin A4)
- COL6A1 (collagen type VI alpha 1 chain)
- EEF2 (eukaryotic translation elongation factor 2)
- KCNMA1 (potassium calcium-activated channel subfamily M alpha 1)
- SPARC (secreted protein acidic and cysteine rich)
- VEGFA (vascular endothelial growth factor A)
- POTEF (POTE ankyrin domain family member F)
- ERO1A (endoplasmic reticulum oxidoreductase 1 alpha)
- RAB7A (RAB7A, member RAS oncogene family)
- HSP90B1 (heat shock protein 90 beta family member 1)
- PPP1R15A (protein phosphatase 1 regulatory subunit 15A)
- PABPC1 (poly(A) binding protein cytoplasmic 1)
- SOD2 (superoxide dismutase 2)
- SERPINE1 (serpin family E member 1)
- SPOCK1 (SPARC (osteonectin), cwcv and kazal like domains proteoglycan 1)
- PKM (pyruvate kinase M1/2)
- UBA6 (ubiquitin like modifier activating enzyme 6)
- CCNL1 (cyclin L1)
- PFKFB4 (6-phosphofructo-2-kinase/fructose-2,6-biphosphatase 4)
- P4HA1 (prolyl 4-hydroxylase subunit alpha 1)
- RYBP (RING1 and YY1 binding protein)
- ADM (adrenomedullin)
- P4HB (prolyl 4-hydroxylase subunit beta)
- GARS1 (glycyl-tRNA synthetase 1)
- CALR (calreticulin)
- RBPJ (recombination signal binding protein for immunoglobulin kappa J region)
- STC1 (stanniocalcin 1)
- SPTBN1 (spectrin beta, non-erythrocytic 1)
- BNIP3L (BCL2 interacting protein 3 like)
- SETD5 (SET domain containing 5)
- MYOF (myoferlin)
- UBR5 (ubiquitin protein ligase E3 component n-recognin 5)
- MSN (moesin)
- EGR1 (early growth response 1)
- ZFP36L1 (ZFP36 like 1 zinc finger CCCH-type)
- CXCL8 (C-X-C motif chemokine ligand 8)
- BHLHE40 (basic helix-loop-helix family member e40)
- SLC2A3 (solute carrier family 2 member 3)
- ZNF292 (zinc finger protein 292)
- COPA (coat protein complex I subunit alpha)
- WAC (WW domain containing adaptor with coiled-coil)
- KDM5B (lysine demethylase 5B)
- HOOK2 (hook microtubule tethering protein 2)
- SLC2A1 (solute carrier family 2 member 1)
- FAM13A (family with sequence similarity 13 member A)
- TFG (trafficking from ER to golgi regulator)
- ESYT2 (extended synaptotagmin 2)
- GNPDA1 (glucosamine-6-phosphate deaminase 1)
- MMP12 (matrix metallopeptidase 12)
- MEF2A (myocyte enhancer factor 2A)
- PDIA3 (protein disulfide isomerase family A member 3)
- FMNL2 (formin like 2)
- PLEC (plectin)
- USP3 (ubiquitin specific peptidase 3)
- TSC22D2 (TSC22 domain family member 2)
- INSIG2 (insulin induced gene 2)
- RAD23B (RAD23 nucleotide excision repair protein B)
- FOSB (FosB proto-oncogene, AP-1 transcription factor subunit)
- ZEB2 (zinc finger E-box binding homeobox 2)
- TPM3 (tropomyosin 3)
- BRD2 (bromodomain containing 2)
- COL1A2 (collagen type I alpha 2 chain)
- DSTN (destrin, actin depolymerizing factor)
- FAM162A (family with sequence similarity 162 member A)
- SRP54 (signal recognition particle 54)
- ABL2 (ABL proto-oncogene 2, non-receptor tyrosine kinase)
- H1-0 (H1.0 linker histone)
- PDIA6 (protein disulfide isomerase family A member 6)
- MMP2 (matrix metallopeptidase 2)
- RBM39 (RNA binding motif protein 39)
- TRA2A (transformer 2 alpha homolog)
- HELZ (helicase with zinc finger)
- XPO1 (exportin 1)
- HILPDA (hypoxia inducible lipid droplet associated)
- JUN (Jun proto-oncogene, AP-1 transcription factor subunit)
- PCBP2 (poly(rC) binding protein 2)
- CLIP4 (CAP-Gly domain containing linker protein family member 4)
- YBX1 (Y-box binding protein 1)
- UGCG (UDP-glucose ceramide glucosyltransferase)
- ATP13A3 (ATPase 13A3)
- GRB10 (growth factor receptor bound protein 10)
- NOP58 (NOP58 ribonucleoprotein)
- FOSL1 (FOS like 1, AP-1 transcription factor subunit)
- GPRC5A (G protein-coupled receptor class C group 5 member A)
- ARHGAP35 (Rho GTPase activating protein 35)
- ELL2 (elongation factor for RNA polymerase II 2)
- DDIT4 (DNA damage inducible transcript 4)
- ITGA5 (integrin subunit alpha 5)
- ARL4C (ARF like GTPase 4C)
- FLNA (filamin A)
- PLIN2 (perilipin 2)
- DYRK1A (dual specificity tyrosine phosphorylation regulated kinase 1A)
- CCDC88A (coiled-coil and HOOK domain protein 88A)

Decreased expression (100):
- MT2A (metallothionein 2A)
- PSD3 (pleckstrin and Sec7 domain containing 3)
- FRMD4A (FERM domain containing 4A)
- GAPDH (glyceraldehyde-3-phosphate dehydrogenase)
- STAT1 (signal transducer and activator of transcription 1)
- CD44 (CD44 molecule (IN blood group))
- ZBTB20 (zinc finger and BTB domain containing 20)
- HSPA5 (heat shock protein family A (Hsp70) member 5)
- FAM20C (FAM20C golgi associated secretory pathway kinase)
- ASPH (aspartate beta-hydroxylase)
- NPAS2 (neuronal PAS domain protein 2)
- TMSB10 (thymosin beta 10)
- HLA-B (major histocompatibility complex, class I, B)
- PARP14 (poly(ADP-ribose) polymerase family member 14)
- PALM2AKAP2 (PALM2 and AKAP2 fusion)
- DCBLD2 (discoidin, CUB and LCCL domain containing 2)
- TPT1 (tumor protein, translationally-controlled 1)
- GBE1 (1,4-alpha-glucan branching enzyme 1)
- NRP1 (neuropilin 1)
- AFAP1 (actin filament associated protein 1)
- WWTR1 (WW domain containing transcription regulator 1)
- PHC2 (polyhomeotic homolog 2)
- MAGI2 (membrane associated guanylate kinase, WW and PDZ domain containing 2)
- RFX8 (regulatory factor X8)
- GLIS3 (GLIS family zinc finger 3)
- IQCJ-SCHIP1 (IQCJ-SCHIP1 readthrough)
- IFI16 (interferon gamma inducible protein 16)
- NRIP1 (nuclear receptor interacting protein 1)
- RPLP1 (ribosomal protein lateral stalk subunit P1)
- TPM1 (tropomyosin 1)
- TFPI2 (tissue factor pathway inhibitor 2)
- AGAP1 (ArfGAP with GTPase domain, ankyrin repeat and PH domain 1)
- MBD5 (methyl-CpG binding domain protein 5)
- SMAD3 (SMAD family member 3)
- RPL35A (ribosomal protein L35a)
- OSMR (oncostatin M receptor)
- EXT1 (exostosin glycosyltransferase 1)
- IFI6 (interferon alpha inducible protein 6)
- ZEB1 (zinc finger E-box binding homeobox 1)
- IMMP2L (inner mitochondrial membrane peptidase subunit 2)
- IL1B (interleukin 1 beta)
- FHIT (fragile histidine triad diadenosine triphosphatase)
- SVIL (supervillin)
- SSH1 (slingshot protein phosphatase 1)
- RAD51B (RAD51 paralog B)
- RPS21 (ribosomal protein S21)
- BBS9 (Bardet-Biedl syndrome 9)
- SAMD9 (sterile alpha motif domain containing 9)
- DDX60L (DExD/H-box 60 like)
- APCDD1L (APC down-regulated 1 like)
- ARL6IP1 (ARL6 interacting reticulophagy regulator 1)
- HDAC8 (histone deacetylase 8)
- PLSCR1 (phospholipid scramblase 1)
- SMYD3 (SET and MYND domain containing 3)
- WDPCP (WD repeat containing planar cell polarity effector)
- PDE4D (phosphodiesterase 4D)
- HMGA2 (high mobility group AT-hook 2)
- CDCP1 (CUB domain containing protein 1)
- HIVEP3 (HIVEP zinc finger 3)
- IFIH1 (interferon induced with helicase C domain 1)
- IFI44 (interferon induced protein 44)
- DNAAF9 (dynein axonemal assembly factor 9)
- VCL (vinculin)
- SH3RF3 (SH3 domain containing ring finger 3)
- ZMYND8 (zinc finger MYND-type containing 8)
- SCLT1 (sodium channel and clathrin linker 1)
- PLCB1 (phospholipase C beta 1)
- SP100 (SP100 nuclear body protein)
- EIF2AK2 (eukaryotic translation initiation factor 2 alpha kinase 2)
- DOCK5 (dedicator of cytokinesis 5)
- RPL34 (ribosomal protein L34)
- TBC1D5 (TBC1 domain family member 5)
- RRBP1 (ribosome binding protein 1)
- DPYD (dihydropyrimidine dehydrogenase)
- RPS24 (ribosomal protein S24)
- NAV1 (neuron navigator 1)
- PARP4 (poly(ADP-ribose) polymerase family member 4)
- TP63 (tumor protein p63)
- SLC25A36 (solute carrier family 25 member 36)
- ANKH (ANKH inorganic pyrophosphate transport regulator)
- HNRNPH1 (heterogeneous nuclear ribonucleoprotein H1)
- LRMDA (leucine rich melanocyte differentiation associated)
- ATP2B1 (ATPase plasma membrane Ca2+ transporting 1)
- RAD21 (RAD21 cohesin complex component)
- ATG7 (autophagy related 7)
- TMEM178B (transmembrane protein 178B)
- METTL15 (methyltransferase 15, mitochondrial 12S rRNA N4-cytidine)
- PTPRG (protein tyrosine phosphatase receptor type G)
- MAML2 (mastermind like transcriptional coactivator 2)
- XAF1 (XIAP associated factor 1)
- GCC2 (GRIP and coiled-coil domain containing 2)
- NF1 (neurofibromin 1)
- ATM (ATM serine/threonine kinase)
- IER3 (immediate early response 3)
- BCKDHB (branched chain keto acid dehydrogenase E1 subunit beta)
- IFI44L (interferon induced protein 44 like)
- RPS19 (ribosomal protein S19)
- RIGI (RNA sensor RIG-I)
- MCTP2 (multiple C2 and transmembrane domain containing 2)
- RPL23 (ribosomal protein L23)

Gene list: Niclosamide (olamine)_RPMI-7951
Niclosamide (olamine) perturbation in RPMI-7951 cell line (Tahoe Therapeutics)
